Organism: Homo sapiens
Source: Harmonizome dataset LINCS L1000 CMAP Chemical Perturbation Consensus Signatures
Set type: small molecule perturbation
Association: gene-small molecule associations by differential expression of gene following small molecule perturbation
Measurement: gene expression by L1000 assay

Increased expression (256):
LGMN, MSRA, APOE, DRC4, UBE2L3, TCN2, ELANE, TMBIM6, INPP5J, HLA-DQA1, ADAT1, CABIN1, DENND2D, IPPK, TREML2, ZNF507, PLEKHJ1, A2M, HOXA4, KRTAP5-8, DPY19L1, GFOD2, PPIL2, ADGRA3, GBA3,
IPO13, GAL, CD63, GGTLC1, CCDC71, CIT, B3GALT4, OGDH, TMEM120B, BBOX1, MAGED2, MAPK10, KLRG1, MCHR1, PRODH, RNASE3, PGLYRP1, OTUB1, ACSM5, ANGPTL4, ACE, USP29, IFNA17, PDPR, S100B,
KIAA1549L, SIGLEC1, ADGRL3, H2BC5, MGP, FPR3, ACO2, EDN3, GALNT12, C1QB, REM1, AZU1, SDHA, FBXO38, CPEB1, LGALS9, RNASE1, TDRD12, FANCC, BMX, HMGA2, GLYAT, EEIG1, NTNG1, SFI1,
ARID5A, COL9A3, HAO2, TSPO, PRPSAP1, MS4A3, MBTPS2, EMP3, DCTN5, PAMR1, DAB2, DPY19L1P1, EZR, CTSG, CD27, VSTM4, HOXA5, GGT5, DNAJC7, RNASET2, MAPRE2, ADAMTS12, EPHB4, ISYNA1, ARHGEF16,
MYL6, ATP1B2, WHR1, FLOT2, RAB27A, LUZP4, ALDH9A1, DIPK2B, GRIN2C, RHPN1-AS1, BHMT, FCGRT, ADORA3, IFNA7, COL11A2, CEP250, GSTZ1, ADPRH, ARHGEF4, KREMEN2, FGF2, SLC25A1, NALF2, SMO, KIR3DL1,
PRMT2, CLDN17, KCNN3, NHERF1, BAZ1B, OR5I1, PNMA8A, NOD1, TUFM, MED15, ABLIM3, CD5, SHMT1, IFNA14, PUM1, TTC21B, ITGB7, OSBPL1A, TK1, TAAR2, GSE1, SNTB2, RHOT2, ACO1, B3GALT5,
BUB1B, SH3BGRL, CUBN, GLE1, CHST10, CRABP2, MC1R, ZNF671, PCDHGB6, TMEM51, THRB, NRXN3, ITM2C, E2F4, IGFBP5, DGKG, ARVCF, HLA-C, DLG3, CPM, KPNA6, SIRT6, PLEKHB1, PLD1, AAAS,
TRIM45, ZNF215, ABCC6, PIEZO1, MPL, TPX2, CWC25, FLRT1, SLC12A3, SLC2A11, DEFA4, LITAF, SOSTDC1, ZC3H7B, SNTA1, CACNA2D2, SLC2A9, NEK11, LRRC8B, MC5R, CCL2, SLC16A6, NCAPH, CCL24, TAF7,
SEPTIN4, CCND3, JPH2, KCNAB3, SLC39A2, CBLN1, PPP6R3, NFE2L3, CRYAA, SPAG5, OTUB2, ZNF74, CXCR4, CRKL, STAT3, PTPN7, RNASEL, ACTG2, DSN1, ZNF207, SLC22A11, NEU3, CTDP1, SLC22A6, CHST4,
UBAP2L, SYT2, ARHGAP44, RPA2, SFRP1, LINC01587, SLC22A13, ITPKB, ASH1L, KRT9, FNTB, ATOH1, NINL, PSMD3, TRHDE, LRP2, RDH16, SLC22A2, COX8A, M6PR, DMWD, C1QA, SLC27A6, WAS, KIRREL1,
MICAL3, KCTD20, LPCAT1, CCHCR1, PRTN3, CTNNA1

Decreased expression (223):
IL15, LMCD1, IL4, CCN5, PRELP, VGLL3, PDXK, DOK4, CBLB, TREM1, COMP, SOCS2, TASP1, NFAT5, AOPEP, MAVS, MICAL2, LRP6, AP5S1, DDRGK1, TM4SF20, ADAMTS5, PLEKHF1, LYRM1, DSG2,
AZI2, LRRC2, WWC2, HOXC13, CDC42EP3, CREB3L1, CAMKK2, RDH11, NR1D2, LRRC40, SMIM7, GLS, BBX, CDKN2A, CYB5R1, GGPS1, COCH, CENPB, ESF1, TMEM184C, CCN4, ZNF79, PAK1IP1, COL11A1, ATP10A,
IL26, LRRC15, RPL39L, IDS, USP3, USP32, ITPA, MYT1L, THOC7, ERG, PANK2, STK17B, IL2, NAMPT, UBASH3A, RASSF9, ANTXR1, LAPTM4B, FAM3C, ICOS, PRELID3A, ASGR1, STK3, ARL4A, SLC12A8,
MFAP5, ACVR2A, AIMP2, PNPO, C1D, ITGA2B, TAX1BP3, RIOX2, CPPED1, MKKS, TCEAL4, ATP2B1, NBN, ACSBG2, APOA1, DCUN1D2, EBAG9, POMGNT1, C4BPB, VPREB1, PPM1B, DECR1, DKK1, R3HDM2, FOSL2,
HOXC6, DHPS, MAMLD1, SEMA3C, MAP9, JTB, EED, ARHGAP6, BCL2A1, MLH3, ZNF350, CNKSR1, LAMC2, PLXNC1, BBIP1, EGR1, CHST15, IL1B, TCF4, PTGIS, GSK3B, TNP1, EPYC, GNA15, KCNK15,
RPP38, F7, DUSP7, CCDC69, SMAD2, ECM2, YIPF4, MOK, HTR1F, TLE4, SNAI2, MRPS31, FAM30A, RHOQ, WASL, AREL1, FRMD4B, IL3, SEMA3D, VCAN, ZNF124, DNASE1L1, DNAJB12, USP25, MAP4K5,
KRTAP1-1, CLDN16, RPH3AL, OXSR1, GTF3A, FGL1, TLR7, TEX30, OMD, LILRA1, ARB2A, RAB8B, APOBEC3A, KCNA5, VTN, IL21, THADA, BCL2L1, NADK, PTGER2, ABCA11P, TNFRSF14, BCAT2, ENTPD3, BRDT,
DGKB, F5, SHCBP1L, IL17A, PTGES, TNFAIP2, STAMBP, ZNF692, PPBP, HSPBAP1, SMAD6, SNAPC5, DCN, MED4, SLC43A3, SLC18A1, ZC2HC1A, SYNPO2L, THUMPD2, FBXO22, KDELR2, PYCR1, GRIK4, IRF4, TNFSF4,
DACT1, TIPIN, C1orf174, IL9, ZNF813, BICC1, PDIA5, TSPYL5, PDLIM5, CGREF1, PHF20, ADGRE3, TCHH, OR51E2, INTS8, CDKN2B, AKR1C2, GALNT1, FPR1, CTBS, ZNF783, HNF4A, ADGRG2

Set: BRD-K91039552
